sulfanilamide-4474
Homo sapiens, Harmonizome dataset CMAP Signatures of Differentially Expressed Genes for Small Molecules

Set type: small molecule perturbation
Association: gene-small molecule associations by differential expression of gene following small molecule perturbation
Measurement: gene expression by microarray

Increased expression (98):
PEX16 MMP14 AAGAB DCTN2 SPRR2C EIF3F SLC22A6 ADCK2 PYY ENG CD79B ETV6 FOXF1 GRIK5 DCHS1 BTNL2 ICOSLG PLA2G2A CIZ1 FN1 ESRRG BEAN1 FLRT2 TTLL3 ETS1
DRD2 TTLL4 SERPINB9 THRB CYTH3 ANGPTL4 PIK3CD SMPD2 PTPRU ZNF528 HAAO PIK3IP1 MCF2L GABRB2 HSPA1L ITGB3 PDPN TNS1 CHN2 MDFI MMP3 KLHL22 IKZF1 TNNT2 PHLPP2
KITLG FGF18 COL7A1 ZSCAN2 KRT19P2 INVS ST3GAL5 XAF1 CCDC71 LEFTY1 PGGHG PLCG1 PLCB1 PDCD2 FRK VAV2 TFAP2C CDK18 LAMA2 RUNX1 DST RBMS2 ZNF44 GLE1 ELOVL2
TAOK2 ETV1 BAZ2A FSHB H2AC15 MAP7D3 EPAS1 GNA15 PSTPIP1 APAF1 DSTYK OAZ3 GABRR2 ARHGEF4 SERHL2 DOK1 GPATCH4 MOCS1 PDLIM4 FYB1 CCNK COL9A3 ECE1

Decreased expression (98):
PTK6, CRYBA2, CDHR2, ARID3A, LMTK1, LY86, GUSBP3, C1orf105, CNTNAP3B, TMOD3, ANG, CCL27, REPS2, FANCF, SLC12A7, CLCN6, MRPL44, CLSPN, ZNF160, H3C3, IFT54, RHOBTB2, H2AC13, RNF2, PADI1,
KCNS1, GTF2A1, SLC46A3, LIPG, TRPV6, MUC3A, TEX15, CEBPA, S100A3, WNT7A, TUBA3C, DBNDD1, VEZT, GUCY1B2, MTMR6, EVPL, KIZ, PARD6A, NAA80, PLEKHO1, RIBC2, HDAC7, TRPV1, SHROOM2, H4C3,
PRKAR2B, SLC20A2, IQSEC2, RIGI, AK5, NPIPB15, ERMAP, BACH2, IRF1, ARMCX4, ACKR3, P2RX5, SLC25A21, TRMT2A, PRKX, APBB1, TM6SF1, INO80D, H3C8, OR7E156P, B3GNT4, DNAJA4, PER3, GRAMD4, GALT,
ATP8B1, NR1H2, GPATCH3, LOC202181, FBXL15, ATAD5, SLC25A23, SLC5A5, EYA4, GRWD1, CEP295, CEMIP, IFI6, ZNF214, KIRREL1, FBXL7, AGMAT, UAP1L1, GMPR, SLC9A1, CCP110, SPEG, SLC16A10
